carbaryl
Homo sapiens, Harmonizome dataset LINCS L1000 CMAP Chemical Perturbation Consensus Signatures

Set type: small molecule perturbation
Association: gene-small molecule associations by differential expression of gene following small molecule perturbation
Measurement: gene expression by L1000 assay

Increased expression (2):
- TLR4 (toll like receptor 4)
- TLR8 (toll like receptor 8)
